CALU
Homo sapiens, Harmonizome dataset CM4AI KOLF21J CRISPRi Gene Perturbation Atlas

calumenin. The product of this gene is a calcium-binding protein localized in the endoplasmic reticulum (ER) and it is involved in such ER functions as protein folding and sorting. This protein belongs to a family of multiple EF-hand proteins (CERC) that include reticulocalbin, ERC-55, and Cab45 and the product of this gene. Alternatively spliced transcript variants encoding different isoforms have been identified. [provided by RefSeq, Oct 2008] (NCBI Entrez Gene Database, 813)

Set type: gene perturbation
Association: gene-gene perturbation associations by differential expression of gene A following perturbation of gene B
Measurement: gene expression by RNA-seq

Increased expression (206):
CFAP157, PCDHGA11, RGPD3, SMIM17, SOX30, AADACL4, DBH, FBXL22, CD48, IRX1, POU2AF1, CHRDL2, PKP1, LAMP5, CYP27B1, SLC26A4, LRRN4, AGBL1, LCP2, FABP2, OR52H1, FGF21, OR51G2, PON1, GJB3,
EPB42, PGAM4, SIRPB1, GLUD2, LCN15, GYPB, B3GNT8, HBB, LRRC61, PRDM13, S100A9, SOWAHB, GSTM5, CPB1, OR7A17, KCNE1, RGPD4, SHISA7, CACNG1, PCDH8, BAAT, TRIM77, TAL2, ATOH1, HTR6,
TEKTL1, STX11, SLC2A2, C1QTNF9B, SMPX, MYPN, RTL1, LY6H, SELL, ACER1, HBG2, VSIR, CIMAP1C, H3C13, H4C14, FYB2, H2BC3, SPATA46, DNAI7, TCIM, FAM228A, PABPC1L2A, BLNK, CAPN14, ATP13A5,
LOC124900192, HBA2, SCARA5, PIGZ, SRL, GPR75, PCDHA3, OAS1, GGT5, CDKN2A, SLC12A3, MSX1, OLAH, IL31RA, DSG1, NXPE2, MAGEB1, CD93, KCNA6, APOL3, THEM5, C1orf105, TTC16, SPNS3, IGF2,
PPP1R3A, SPDYE2B, PTPN20, SLC6A20, BCL2L15, RAB40AL, GRIN3B, ADGRF4, PCDHGB2, APOB, CLRN1, GLOD5, PLA2G4E, CHRFAM7A, HMGCS2, SPATA4, CALML6, ECM1, VWA3B, PSG8, OXER1, TMEM156, NR2F2, THSD1, OR56A5,
TTC24, KRTAP4-9, FCN3, CRYAA, HIC1, GOLGA8N, GOLGA8J, ASGR2, LRRC24, C14orf180, RP1, SULT6B1, ANKRD30B, NKX6-1, MEIS2, MRC1, ACSS1, PRSS51, DRD3, CEACAM19, ID4, YME1L1, TRPM1, RNF43, EFCAB3,
ZNF19, SLC17A6, DUSP10, COX8C, NDUFA5, IMPACT, NKAIN2, ZNF318, SYDE2, SLC39A6, DNAJA2, ZBBX, PTEN, DNAJC8, PPP1R13L, SERP1, F11, SVOP, LOC390937, PPRC1, CASKIN2, EOLA1, SLC60A1, SLC22A13, TMEM243,
TARS3, HMGXB4, BTBD19, GDF6, ZNF891, KCNN3, STARD10, AGFG1, XBP1, SMAD4, VDAC2, VPS18, DTWD2, B3GALT1, MAGEH1, SLC19A2, MED9, ZNF488, VWA2, SMARCD3, TIMMDC1, NFKBIZ, PCGF1, METTL22, DNAJC6,
PTPRK, COL1A1, REPS1, SLCO5A1, DERL1, HK1

Decreased expression (101):
MOB3C, TMIE, XIRP2, ASB14, MST1, FLI1, GCKR, PRDM12, STAB1, ZMYND15, OVCH1, CHRNB3, PTGDR, DNAJB7, CLCNKB, SYTL5, LOC107986837, GSTM2, SPMIP11, CHCT1, ELFN1, PROC, HTR3E, S100G, C10orf67,
SP140, CCR6, IRF8, CCDC13, SLC22A14, HMGCLL1, MAP3K7CL, ACOX2, CALU, RAD9B, PFN4, SLC38A8, CRHR1, CLIC5, PDCD1LG2, PRH2, GPA33, PXMP2, PCDH17, HCCS, MRPL35, HSD17B6, UBE2L6, KIAA2013, ARL15,
GTF2H2C, FAM47E, DDX27, CES3, PLD6, FSTL1, C1orf167, ILDR2, S1PR5, MYL11, RAB14, BPTF, MRPL11, KLF4, USP54, CEP41, LRRC20, TNFAIP8, HCFC1R1, LRRC63, NEIL1, CDK2AP1, HDAC8, FHAD1, PMPCB,
SFMBT2, CCNYL1, NSUN5, KDM4D, VSNL1, DAXX, SHISAL1, PPP1R42, AFP, SARM1, TET2, PRKCE, GFM2, IFT46, ELOB, NDN, SYT3, PSMB2, ARHGAP26, IGF1, CYTIP, GPR161, SIKE1, CCDC33, SCLT1,
VPS11
